# GSE131649 4 V 5 HEMIN HUMAN

Organism: Homo sapiens
Source: Enrichr library RummaGEO DrugPerturbations 2025
Set type: genes differentially expressed after treatment with a drug or compound
Resource: https://rummageo.com/

Up-regulated or higher (539):
LCA5, HBA1, SRFBP1, TSR1, KIF21A, NDC80, SLC35B3, PXT1, LRRC37A2, GPC1, PSME4, BCAR3, HSD17B10, PHB1, SSX1, SNRPC, XPO6, UNKL, KCTD9, NDUFA12, PPIF, UBXN7, RAD23A, SPMAP1, ARK2N,
PHLPP2, KPNA7, NHS, SMC4, POFUT2, BNIP3, GOLGA2, ZNF175, USP25, EXOSC9, METTL4, KIAA0319, SLFN14, AIRIM, ZNF37A, OR2A4, JOSD2, H3-7, FEM1C, SHCBP1, MRPL52, WDR87, NFXL1, GCLC, TMCO2,
NCKAP1, ARRDC4, ZNF587, OSGIN1, POMZP3, PSMC3, ABRAXAS2, VAMP1, TRPS1, USP12, MAFG, TNFRSF21, ZFR, SRXN1, YTHDC2, SEC61G, EPS15L1, NDUFA9, ZMAT2, DENND2B, GTF2E2, KBTBD8, SDCBP2, MAPK8IP1, ZNF791,
OAZ3, C5orf34, BLTP3B, ARPIN-AP3S2, IGHMBP2, RO60, ZNF343, POLR3A, PTAR1, ZNF304, SOD1, MPHOSPH6, NHLRC2, NUP153, FTH1, PPID, NUP107, UFM1, TYW5, C1QTNF4, THOC1, KLHL28, LRP12, IKZF4, METTL22,
PPP2R2D, CDKN2AIP, ISG20, LAMC1, MIPEP, GPATCH2L, CA8, ZCCHC4, RPP40, YOD1, PSMD12, CEP44, PIGS, SRPRA, ARCN1, ALKBH6, CLIC2, DNAJC13, PLRG1, MLLT11, TRIM52, ESR2, NQO1, ZSCAN9, SELENOI,
ZIM3, ANKRD50, TXNRD1, ZC3H6, ECM1, ATP6V1B2, RBM14-RBM4, RNASEL, KCTD7, PIR, RBAK-RBAKDN, RBM11, MICOS10, TNRC6B, ABCB6, AGO3, AKR1C3, ZNF728, CTSL, BLZF1, RAB30, BBS7, HELZ, SERPINI1, SDHAF4,
PI16, FIRRM, NOCT, NF1, R3HCC1L, ABHD4, KEL, AMPD3, CEP97, SIRT4, PSMB2, KPNA4, SERINC1, ZNG1B, MPZ, RNPC3, DIP2B, DENND4A, ZNF460, BCAS2, PEX12, FBXL20, ZNF547, MTHFD2L, CPEB2,
PODNL1, GABPB2, GLMN, NDUFB6, ANKRD18B, TBK1, NES, ARID5B, DDX52, ETNK1, TAF3, PITRM1, POU2F1, TBC1D26, SBK3, PITHD1, MRPS9, ZNF227, AKR1C2, ATAD2B, BABAM1, ARID3B, PHLDA1, ERCC4, TUBA4A,
VWA7, GLI3, C8orf33, ZCCHC2, USP4, TGM3, CENPO, PTPRN, TUFT1, DNAH14, RFFL, GALP, ZNF160, HBZ, PSMB6, GNL3L, CSAG2, ZBP1, ZNF765, ZNF451, NLRP1, GRPEL2, TAOK1, HBG2, ZNF551,
MCM5, GAGE12G, CA13, JMJD1C, NOC2L, EPB41L4A, CASTOR2, FGD6, GPR107, ATP11B, LCOR, UNC119B, GAGE12F, TMC7, KIF20B, VPS45, DNAJA3, UBN2, ELK4, PSMA7, SRPRB, PRPF38B, FBXL2, ZNF525, ZNF101,
NFYB, ASPM, POLR2L, ZNF91, HMMR, GUCA1B, PHF8, ZNG1C, SLC41A2, APBA1, NRDC, MED8, HELB, SSH2, REPS1, SLC47A2, ATPAF2, PRRC2B, STPG4, ZNF845, UBQLN1, DEPDC1, GABRQ, SPDL1, HTRA3,
HUS1, YES1, MGST1, CASC3, SPTA1, UFL1, CRNKL1, CENPE, DOK7, SLC25A51, CREB5, NPC1, MUC17, MRPL49, RNFT2, PSMC1, ZNF746, SCAF1, PUS10, ZC3HAV1, PMAIP1, SLC25A28, HSPA4L, PSMC6, ZNF235,
NPLOC4, EMC3, TMEM242, ANKRD52, DNAJC6, AFDN, PCYT1A, TSR2, UBR5, YWHAG, LRRC8B, ZNF280C, VPS37A, MTRF1L, PPP2R1B, CAMSAP2, GAPDHS, NEU3, ZNF280B, GARRE1, DPCD, SQSTM1, C10orf88, PSMC2, RRP12,
TVP23C-CDRT4, SLC36A1, TXNIP, IDE, ERAL1, HJURP, FTL, ATAD2, ZNF761, UAP1, TBCK, CLEC4A, CAV1, TDP2, IKBKG, CREM, ATP5ME, FBXL13, PSMD4, UBR3, TLX2, GNRH1, ZNF134, MRPL46, DNAJB4,
PSMD7, CBX5, S100A10, TULP2, PHTF2, NUP58, THAP9, GOLGA3, RNF169, PCDHB16, DAND5, NEDD4L, DDX51, SEBOX, RB1CC1, MRPL37, PSMD3, KCNS1, ZNG1E, HAPSTR1, ATM, VCP, RABEPK, GPATCH4, HBG1,
POU3F3, ATP5MC1, TREML4, PRELID3A, NOL6, MAP4K5, ZNF107, APOL2, ZNF480, CLEC4C, C12orf60, KDM7A, TNPO1, MRPS23, CSF3, AKAP9, PSMD14, PLPBP, GPKOW, ARL14EP, UHMK1, RFX3, SMC5, PLPP3, GPNMB,
MAU2, ZNF777, TXN2, HMGXB4, PSMD1, CDCA2, EXOC8, TMEM245, PSMD2, SRP54, LIPH, DST, GNG13, REEP5, ZKSCAN1, ARHGEF4, IAH1, PTGR1, CEP290, ATP10D, UBE2H, SPTAN1, ANGPTL8, ASF1A, GAS2L3,
ZNF28, ATP5MF, RBM26, MAK16, PSMB3, FBXO30, UPP1, CASP10, RAB18, SYNJ2, ADRM1, DSCAM, CLEC1B, COBLL1, FCF1, SAMD8, PGM3, AP4B1, NCAPG, GDI1, ABL2, MANBAL, RBM20, PDLIM5, ANKRD17,
SLC17A8, CCNB1, BROX, SEM1, METAP1, TMEM128, PRDX1, SMCHD1, NR0B1, G2E3, WDCP, ELL2, KLF10, NQO2, GCLM, MAPKAPK5, UBOX5, PSMA1, UBQLN2, GSTO1, ZBTB41, FAM219A, UNC5A, SYDE2, CFAP251,
TM4SF19, HBD, WDR49, MRPS31, PSMB1, PCOLCE2, TBC1D30, AAK1, SEC24D, NUP88, GNAL, PIK3R3, SYNJ1, MTERF3, ZNF441, NRIP3, GBP2, ERMAP, ZFC3H1, ZNF543, ATP13A3, FAM168B, BORA, DNAJC21, MRPS10,
CRIPT, INTS2, BRF2, HBE1, CPHXL2, TRIB1, SPRYD3, DDI2, ZNF841, CNOT10, PDCD2L, NSRP1, WASHC4, TATDN1, TACSTD2, AKR1C1, FRG2B, FARSB, KANK4, ZNF888, HNRNPM, AP2B1, PLK1, GRID2, ZNF850,
TLR6, TRIO, DDX6, ARRDC3, CCAR1, ZNF823, PSMD11, IFT56, HBA2, PSMB7, IL6R, NUMBL, PELO, KLHL11

Down-regulated or lower (1442):
SLC13A3, TAF11L7, BMPR1A, ACVRL1, IFI30, PSME2, CFI, ABHD2, MICAL1, RPL36, FXYD5, HPN, RPS15A, ETV6, GNA11, RCAN1, DENND1C, CFAP107, TBC1D10C, SIN3A, GRIK1, CBX2, CFH, PPIL2, CEP57,
BRD10, ZNF331, MARCHF8, RAB3IL1, ALG13, RPS24, RPS6KA5, STEAP3, ABCA2, GPX4, KIT, SHMT1, FNDC10, KASH5, CSRP1, PTPRB, SUMF1, CTSS, VIM, BBS2, CAPN1, RASGRP2, NPAS1, CCDC71, ARHGAP22,
SLC44A2, CHST12, ATP1B2, PPP1R9B, SMIM7, MYO1E, IL16, ITPKA, DHH, AMZ2, GLMP, MINDY4, PIGV, EFCAB14, G3BP2, CFAP73, POLR3H, MTA1, GPHN, ZNF563, TMEM127, TNFSF4, TFR2, TMEM50B, CD9,
FBXO27, FOXRED2, VSIR, CCPG1, CD300A, OGFR, ERC1, CES2, TRIQK, TMEM165, OS9, SNAP29, KLF16, PITPNA, SLC12A7, KLK1, SCARF2, SP8, ISYNA1, SNAI3, GM2A, IRF2BP2, CEP19, AACS, ROPN1L,
GALNT5, HERPUD1, JADE2, MINPP1, RRAS, SLC35F6, LTA4H, NYNRIN, RPN1, ZNF541, RPL12, IFITM1, KCNN1, M6PR, PRNP, ERGIC1, C3AR1, SDCCAG8, RGS9BP, RRP1B, DOLK, EMILIN1, PGAP6, TBC1D8, FUOM,
CFLAR, MRPL34, TACC1, FBF1, TRADD, IL17RB, ZNF74, STARD3, NAXE, WBP1, SLC39A11, RIPOR1, NBPF1, IPO7, ABHD14A, NAV2, FNDC3B, BBLN, NONO, CDK13, ZDHHC7, DHRS4, PACSIN1, PECR, CNPY4,
THG1L, EHD1, RBM17, PRR16, RPL22, APEX1, RNASEH1, TMCO4, FBXL15, PSTPIP2, IL23A, PBXIP1, PTPRCAP, MS4A2, SERPINC1, CD83, PPIB, ARHGAP39, GMDS, SETX, KLF3, GMPR2, DRAM2, FAM174B, ITPK1,
VPS36, RND2, MMACHC, VPS51, CAVIN1, CISD3, GOLT1A, NFATC4, TNNT1, DLG1, KCNE2, IFITM2, SPCS2, ACY1, ATP5F1D, ZFP92, SSC4D, CASP8, TMEM120A, INSRR, ATIC, ARHGEF2, ARHGEF19, SEMA7A, RPS10,
USP28, HSPD1, NEK3, RAD9A, PABIR1, DLX1, ACKR1, HOXC13, MICALL1, TEX19, SERINC2, TOMM40L, RPLP1, DOK4, PDIA4, VIL1, BBC3, INPP5J, MNX1, SYCP2L, B3GALT4, SLC9A7, BCKDK, CUX1, TBX15,
TUBAL3, RPS17, USP54, MOB3C, CYB561, MELTF, THUMPD1, RPS27, PPP1CC, STIM1, HNRNPA0, GTF2IRD1, FBXW11, GDF11, MATK, RASSF4, RPS29, ADCY8, PLEKHG2, DUSP29, LDLRAD2, PGP, ZNF641, MYRF, TNFRSF6B,
RAB40C, APH1B, PITPNM1, MST1R, THBS3, PLCD1, TRAPPC12, NAP1L1, RAB43, GATA5, TRPV6, CLSTN3, HSPA12B, SPTBN4, SLC25A3, ANAPC5, EVA1B, PRPF19, PLXNB2, SLC38A2, MAN2B1, SGCG, PTGR2, ENDOG, DTWD2,
TSEN2, TIMM9, LRG1, SOX18, ZNF334, PCGF2, HDGFL2, RNF113A, LRRC61, NOTUM, TATDN2, EGFL7, CHCHD10, HMG20B, TRIM5, HPDL, CTDSPL, P2RX4, SEPTIN14, OR8G5, SFXN4, CERS2, SEPHS2, ZP3, DARS2,
ZNF385C, KRT77, NFIL3, EFNA1, SEZ6L2, SPAM1, C1RL, ALKBH7, MFSD12, SLC29A3, BORCS6, DNAJC3, TRAF3IP2, FBXO31, SVBP, ZBED4, DDOST, RPUSD4, CROT, OR2AT4, STAT2, ZHX3, AXL, C22orf23, ZNF467,
SLC68A1, MPG, FUT2, PRKCZ, CTSZ, ARHGAP25, ZBED1, LHPP, CCDC116, TMEM243, BFAR, RPL29, RALB, CD37, LRRC25, PEG10, USP3, PHC1, GALM, DBN1, TSKU, APEH, PDCD6, KCP, AFF3,
ALDH4A1, SOAT2, CDC42EP4, CCNG1, COL9A2, SMDT1, TBC1D22A, SMAD7, CSNK2A2, RPL37A, HSPA9, ZNF561, NBAS, GBA1, MXRA8, CRELD2, KLF1, BMPR2, FLOT1, BCL2L1, SYNGR1, PYGB, DKC1, MSTO1, DGAT1,
RACK1, HAGHL, PTPN6, RPL23A, GOLM1, PPP1CA, CD80, CTNNA1, KRI1, UGP2, ALKBH5, MUC4, DPYSL2, IMPDH1, RPL7A, ZNF32, MTMR4, COMMD6, GHITM, JUP, SACK1H, NSUN4, CITED2, ENTHD1, POLD1,
CDC42EP1, LITAF, SERGEF, SAMD1, MECP2, GRAMD1A, NPM1, PCED1B, AGTRAP, SMOX, LTBR, ACRBP, TRANK1, RPSA, FYRD1, TMEM120B, MYH15, PHF7, APOC1, ARRDC2, FAM78A, ANKRD9, POMGNT2, TRIM65, KISS1R,
VOPP1, TRPC4AP, SH3PXD2B, TRABD, DYNC2H1, CLCNKB, RPL26, RPS6, GOLGA8G, PRICKLE1, MAPKAPK3, CTDSP1, CRADD, NFE2L1, DRC4, DFFA, IL12RB2, PTK2, TMIE, TMEM141, ACP5, PHB2, NT5C3B, PALM, SPAG4,
ISOC2, CANX, RPL38, STMN3, TMEM41B, RPL37, H1-3, PICK1, PRCP, FOXJ3, SULT2B1, GALNT10, GTPBP2, SEC11C, ERICH2, NSMF, CTDSP2, ZAP70, CAMSAP3, CKB, MRPS16, CDKN1C, SEPTIN8, ABHD12, NHEJ1,
KHNYN, MDK, DEAF1, RABIF, DIRAS1, NOTCH1, UBXN1, HKDC1, TMSB10, SLAMF6, KAZALD1, F8, HSPA5, IL20RB, RPUSD1, SH2D2A, SERPINH1, DGKA, TESK2, ZNF324B, FYCO1, TNFRSF1B, PHC2, HYCC1, FBXO44,
PSEN2, BRF1, ACTR1B, VKORC1, CEP164, MRPL48, PDIA6, EXOC3L2, GAMT, SNX12, PHYKPL, ZNF865, BEX2, SPMIP4, RPS6KA1, WSB1, ABI2, CXXC5, RPL34, EIF4B, KLHDC7B, AKAP1, TPRG1L, IL33R, HEBP2,
HSP90B1, C2orf92, PSMF1, HIGD2A, MRPS33, DDX54, PPARA, MRPL13, NAV1, TOR2A, DIPK1B, SSBP3, SLC43A3, BST2, RTBDN, TACR1, PLEKHA2, PNMA3, HYAL2, OSBPL10, HIP1R, NME6, TDRD9, C20orf96, TTC17,
CD22, WAS, PRXL2A, CDCP1, SNAPC5, IFT70A, TUBB8, P2RX7, CC2D2A, VEGFB, C11orf21, PTPN2, IGFBP4, RASA4, FPR3, MZT2A, COLEC11, EIF3L, KCNN4, UBTF, TMED9, SOCS2, EDARADD, ALOX12, RPS14,
NR2F2, GALC, IARS1, RBM38, TFRC, GUK1, STARD5, RPS4X, CACNB3, MOB3A, VPS13D, TMEM69, PIGP, RGS14, ERO1B, MMP15, LYSMD4, GSK3B, RPL39, SLC35A5, PTGDS, TADA3, ALDH3B1, ARRB1, MS4A4A,
UBXN10, FXN, RPL17-C18orf32, TRIM7, NUDT14, LRFN4, FAM171A2, BCR, HNRNPF, NECAP2, TPT1, UBLCP1, IGBP1, MASP1, TYROBP, STK32B, PWWP2B, LKAAEAR1, SMPD3, ETS1, PIKFYVE, PINK1, SEMA6B, AGFG2, EPX,
PTPRS, HS1BP3, ST8SIA6, LRPPRC, GPRIN1, FDXR, CRYBG2, FER, ADAM8, TMEM185B, C14orf93, NLRP6, GORASP1, VEGFA, YPEL2, MTHFR, TSPAN32, SHARPIN, MCFD2, RPL23, MRPL57, ACSF2, CNRIP1, ZDHHC4, GCAT,
GLIS2, PALM3, EHMT1, EEF1D, SYCE2, PRKCSH, VCX, QTMAN, GAREM2, EMD, MOGAT1, KLHDC8B, ELF4, ERAP1, NDST1, IL32, MAX, SHB, PATZ1, RNF44, FZD2, PTGS1, EPPK1, ELMO2, THEM4,
CBX7, PCOLCE, AKNA, APOBEC3D, HNRNPA1, PIGA, DNAJC10, PKP2, RPL14, HNRNPD, C8orf82, RALA, OPA3, ST6GAL1, TNFAIP3, TM7SF2, RBFOX2, PRMT2, RPL13A, SLC38A12, TOP1MT, PAFAH1B3, ORAI1, RGS19, MCEMP1,
F12, PLAAT4, FKBP1B, THADA, RNF138, FAM86B1, ZNF395, GAL3ST1, TMEM26, UBE2F, ANXA6, CSNK1G2, C1QL4, POLR1D, CLIP2, DRAM1, CREB3L1, CALR, PHETA1, CD40, RPS8, TMEM150A, CCDC69, ANKRD33, MRPS27,
GPR34, CPEB1, OCEL1, MLEC, ZC3H8, ENG, CARMIL2, SLC35D4, SMIM1, TGIF2, PGLS, RPL4, RAB4A, PAQR6, MAP4K4, MCAM, SUPT3H, NEBL, ARHGEF10, ABLIM3, RTN2, TRIM67, ADGRE2, AIMP2, APMAP,
PTGES2, PCDH1, ARAF, CNN2, CNOT11, PLEKHH2, SLC5A2, PLSCR3, TXNDC12, HNRNPC, THAP7, GIPC1, SQOR, NPC2, ANKRD63, TLCD2, LRFN1, SOX12, TPST2, TUBB4A, HADHB, KIAA2013, INF2, WDR25, DLK1,
C3, BARX1, NKIRAS2, SLC39A4, TPBG, ZBTB12, CABLES2, FAM53B, TP73, RABAC1, SNX27, GALK1, DEGS2, PTPN22, COX5B, THPO, FAM9B, LTBP4, CCDC144A, SLC18A2, PROCR, ABHD8, HPS6, MPST, MAPKAPK2,
IL2RG, METTL9, SCAP, RPL11, KCNG1, SLC22A31, MTFR1L, APOBEC3G, ARHGAP30, MOCS1, POLD4, GLT8D1, ARHGAP9, CFAP44, SCRN2, PTP4A3, RAB24, CDHR2, PARP12, BORCS8, HTRA2, UGGT1, TOR4A, TNRC18, RPS23,
TMEM223, ALAS2, QSOX2, CMTM1, RPS2, EIF3F, SND1, SMARCB1, DBNDD1, SPINT1, ISCU, EPB41, TMC5, EPS8L2, ARHGAP4, DEUP1, ICAM2, P4HB, RBCK1, KDELR3, RNF220, GBGT1, WDR13, GMPR, C11orf24,
CERS4, HEATR3, CORO1B, BRK1, PTMA, KDM1A, ZNF318, HSD17B6, PIGBOS1, MMP1, RPN2, EIF3E, PROC, ACTG1, TRAF7, FBXO2, PIK3CB, MARCKS, PLPPR3, FOXP1, LRCH2, EFNB1, KCNH2, STK25, ENTPD6,
PLPP7, COQ10A, WSB2, SLC25A29, DES, PIK3C2B, ADGRG3, SLC39A14, CHRAC1, DRAP1, PXMP2, MBTD1, RPL27A, NHERF2, BOK, GOLIM4, APOE, FCGRT, RNASE6, PTH2R, TMEM97, IL27RA, SLC29A2, GPSM3, RAPGEF3,
COL15A1, NUDT19, HMGA1, WIPI1, DTNBP1, RILPL1, SDF2L1, ZNF664, CSK, COA1, LARGE2, NOLC1, AGAP1, TSEN54, CNTNAP3B, DNAJC12, IFITM3, KRT19, KIAA1614, MUC1, PREX1, ADAMTS14, RABL2B, IFT70B, EMC10,
SETD3, SLC50A1, LAPTM5, SEPTIN9, TIGD5, CD70, DYRK3, RPL36A, SIPA1L3, FRAT2, METRNL, PRDX5, CYBA, ADGRA2, DGKQ, MGME1, EXOSC6, PIK3AP1, LGALS3BP, EIF3H, LSR, MEGF6, SFXN3, SRSF9, NR2F6,
TMEM108, CSTB, CCDC8, EMID1, ARSA, TMEM35A, HMBS, RCC2, RAP2A, SSBP4, PGAP3, ERBB2, DPP7, TAMALIN, SERPINB1, RPS3, GPR132, ADSS1, SCN9A, RPS28, ITGA2B, LMNB2, OXA1L, UBA7, RPL7,
TMEM38A, PLOD1, TMEM250, ATP6V1C2, PLP2, VANGL2, BTN3A2, EEF2, NOP53, TCN1, ARAP1, SNAP23, ATF5, SPPL2A, COX6B2, SETD6, ARID3A, CDT1, FOLR2, KREMEN1, CCDC183, CSF1, PKN1, SLC35B2, SELPLG,
ZNF648, CRB2, RPSA2, MYO15B, MAPK11, ATP2A2, KCTD21, NFIX, PAFAH2, RPLP2, AMDHD2, PMEL, CHCHD6, GPR65, CBLN2, EEF1A1, NCOA5, PNKD, GEMIN4, MZT2B, RAB29, NDUFC2, MKNK1, CCND1, HMX3,
FSTL3, TTLL10, NOSTRIN, FAM110A, SIGIRR, MIB2, TCF7L1, C1D, EPN2, GSE1, OSTC, STK10, SNX3, PVR, ISG15, OSCAR, FBXO42, SLC52A3, SLC18B1, PET117, TCF20, TAF11L10, UVRAG, MFF, NDST2,
IQCE, OBSCN, HOMEZ, MARK4, TECPR2, ZNF595, COBL, THRA, GLI1, EEIG1, DNAJB11, APLNR, CENPP, HNRNPA2B1, PROB1, TMC8, CD47, AGRN, HOMER3, PITPNC1, RPS3A, ZNF710, PI4KA, AIF1, QPRT,
CAPZB, TSTD1, ITGAM, USP48, SKI, ATF6, ITGB7, SEMA4C, ITIH5, LYZ, RPL5, CFAP410, ZNF784, NPEPPS, NUPR1, MYH1, TNFRSF8, DNMT1, KRT2, ACD, PLAT, FGFR4, KDM8, CD63, BRME1,
STK24, SPPL3, CYFIP2, ARHGAP35, RPL18A, ERN1, LGALS12, POLR1A, HECA, KIAA0040, PRTN3, PRSS16, PSPC1, SPECC1, UNC13A, PABPC4, LCA5L, ZDHHC16, TMC6, PRRG1, GLCE, DYM, PAGR1, MYL9, NUCB2,
RPL19, SGK3, MAN1A2, NOL4L, SHFL, NDUFAF3, KRT72, RGS3, COL6A3, NDUFB10, WASF1, SLC16A1, ABHD6, WDR19, SLC25A6, METTL23, AURKAIP1, IQSEC1, ACAP2, STARD10, CA12, P3H4, TRPM7, C19orf12, RAB11FIP3,
MLLT6, EDEM1, TLE2, NME4, DHRS4L2, SMYD3, DELE1, RPL32, STT3A, VHL, CHST14, GRN, ERBB3, GPR68, PODXL2, PGAP2, RPL31, NAT14, SLC8B1, CS, DNAJC18, PTGIR, TRIM4, SEMA3F, RGS10,
PHYH, MLC1, FMNL3, ZNF75D, MIIP, SLC25A5, NCOA3, RPL28, CARHSP1, ADGRL1, ST13, SNX17, SLC52A2, SEL1L, FKBP1A, RASGEF1C, DTD1, WT1, ACTN1, PRUNE1, PIK3R2, TECR, TSPAN4, SYNGR2, B4GALNT4,
NHSL3, KIFC3, MYCL, TMEM92, RPLP0, ZNF605, NOMO1, VSIG10, CMTM3, SPI1, CHST3, NAA40, GRINA, RHBDD2, NXPH4, SLC11A1, WDR81, FAM89A, MUS81, NASP, TNFRSF10B, SIGLEC5, PRR22, MS4A6A, ARF3,
SPRR2D, ACACB, ADAMTS10, GTF2I, PCNX4, YDJC, GPR32, TMEM248, PRAME, SUCNR1, BTG1, UNC5B, PGPEP1, LPAR5, MYO1G, MYMX, ABL1, RNF130, PRXL2B, SSH3, LSM14B, S100A1, HNRNPA3, EPB41L1, HYOU1,
VMA22, TCEA2, ARHGAP20, CD82, BLTP2, KANSL3, P2RY8, PRKX, IVNS1ABP, CCDC102A, RANBP1, SLC6A16, TRAM2, ZFAND3, RPL30, ATP2A3, ZNF358, MAGT1, ZMYM3, ITM2C, MAZ, ZDHHC3, EPOR, NPHS1, SH3BGRL3,
CCDC85B, LGALS8, SDF4, OGDH, GSN, ST6GALNAC4, LYL1, RAB11FIP4, RPL15, DFFB, MLXIPL, P2RX1, SH3BGRL, CST7, CERS6, PDE11A, MOGAT3, PAG1, EVC, RBMX, UBE2L6, EMILIN2, SLC25A38, AREL1, RPS20,
ICAM4, FKBP2, SPINK1, ATAD3A, RING1, MANF, B4GAT1, RPS21, TAB1, BTN2A2, VPS35L, SPEG, H4C15, SGF29, RPS7, HOXB9, PACS2, CDK9, METAP1D, GRIN3B, AMHR2, LRRC7, F2RL3, CLDN7, GATA2,
PCED1A, PRRT2, ASIC1, NAGA, PLTP, BSG, MAGI3, CTCF, GNAI2, KCNQ4, AIG1, CIAO1, AP2S1, IFT46, LILRA2, AGBL5, SLC33A2, PDXDC1, SSR4, ELAVL1, MARCHF9, SMTNL1, CLEC16A, ACAD10, OR51B4,
CLN6, AP1S2, LAMA5, CARM1, ESRRA, FOXP4, ZNF581, RPS16, ZNRF1, TNS2, NHERF1, ACACA, KLF6, PPM1N, MICAL2, PDIA3, KDF1, PRSS57, AIF1L, B3GALT6, FSCN1, SFXN2, RRS1, TTLL12, STARD4,
ING5, RPS25, RERG, SAPCD2, PLEKHF1, SMPD2, CDH15, HID1, HHEX, MAGEA1, RWDD2B, N4BP3, PSEN1, SLC35H1, MTMR1, S1PR5, PIP5KL1, SUFU, TIMELESS, CRTAP, IL9R, LRRC56, PWWP3A, P4HA2, RHOG,
RPL41, TJP3, DIRAS3, MAVS, DNASE1L1, USH1G, MEIS3, SMUG1, NRG2, IL2RB, PEPD, REEP2, TMEM86A, EEF1A2, CCNI, ASPNAT, IRF2BPL, ORAI2, ZC4H2, LGALS13, CCDC85C, JAGN1, UGT2A2, SEC11A, NAA11,
CNN1, LRRC45, SLC6A11, CYSTM1, GIPC3, CASP6, GAA, DOC2A, ASPHD2, S100A4, DECR2, SPECC1L, ORAI3, NOA1, RNASE1, ICAM1, ART5

Study: GSE131649
